EPAS1 Yolk sac Knockdown GSE62974
Mus musculus, Enrichr library RNA-Seq Disease Gene and Drug Signatures from GEO

Study: GSE62974
Set type: genes differentially expressed between conditions of a GEO RNA-seq study
Resource: http://www.ncbi.nlm.nih.gov/geo/

Up-regulated or higher (499):
Tcim, 2310022B05Rik, 2900026A02Rik, Dnaaf9, 5031439G07Rik, Abca1, Abcc5, Abcg2, Ablim1, Acly, Acox1, Acta2, Actb, Actg1, Actn1, Actn4, Actr1a, Adam17, Adam9, Adamts1, Adamts14, Adamts9, Adcy6, Adcyap1r1, Agap1,
Ago1, Ago3, Aif1l, Ak1, Ak3, Aldh1a1, Aldh2, Aldh7a1, Aldoa, Ankrd1, Ankrd44, Ano6, Antxr1, Anxa1, Anxa3, Anxa6, Ap2b1, Ap2m1, Aplp2, App, Arhgap1, Arl6ip5, Arpc1b, Arpc2, Atg2a,
Atp11a, Atp1a1, Atp2a2, Atp6v0c, Atp6v0d1, Atp6v1a, Atp6v1b2, Avpr1a, B2m, B4galt5, Basp1, Bmp4, Bsg, Bst2, Btg2, C1ra, C1s1, C3, Calcoco1, Cald1, Calu, Camk1, Cap1, Capn1, Cast,
Ccl2, Ccn1, Ccn2, Ccng1, Cd14, Cd248, Cd55, Cd63, Cd81, Cdc37, Cdkn1a, Cds2, Cdv3, Cebpb, Cemip2, Cercam, Cfap43, Cfl1, Chp1, Ckb, Clic1, Clic4, Clu, Cnn1, Cnn2,
Cnn3, Col16a1, Col1a1, Col1a2, Col4a1, Col4a2, Col5a1, Col5a2, Col8a1, Colgalt1, Coro1c, Cp, Cpd, Cpe, Crk, Cryab, Csf1, Csrp1, Cst3, Cstb, Ctnna1, Ctnnal1, Ctnnb1, Ctnnd1, Ctps1,
Ctsa, Ctsb, Ctsd, Ctsl, Ctsz, Cttn, Cttnbp2, Cul7, Cxcl16, Cyb5a, Cyb5r3, Cyp2s1, Cyria, Cyth3, Dab2, Dbn1, Dctn1, Ddb1, Dennd5a, Des, Dlg1, Dmpk, Dnajb4, Dock5, Dpp7,
Dpysl3, Dpysl5, Dst, Dstn, Dusp3, Dynll1, Eda2r, Edn1, Eef2, Efnb2, Ehbp1l1, Ehd1, Ehd2, Ehd4, Eif2s3x, Eif5a, Eln, Epb41l2, Epha2, Ergic1, Esyt1, Etl4, Exoc4, F2r, Fam110c,
Fam234a, Fam3c, Farp1, Fau, Fblim1, Fbln5, Fem1b, Fgfr1, Fhl2, Filip1l, Fkbp1a, Fkbp9, Flna, Flnb, Flnc, Flt1, Fn1, Fscn1, Fth1, Ftl1, Gaa, Gabarapl1, Galnt2, Gas2l1, Glipr2,
Rps18-ps6, Uba52rt, Gm15280, Gm15459, Gm2a, Gng12, Got2, Grina, Grn, Gsn, Gsto1, Gyg1, H2-D1, H2-K1, Hip1, Hmga2, Hmox1, Hp, Hsp90aa1, Hspa5, Hspa8, Hspb1, Hspg2, Htra1, Idh1,
Ifitm3, Igf2, Igf2bp2, Igfbp6, Igfbp7, Il1rap, Il6st, Impact, Inppl1, Ipo4, Iqgap1, Irgm1, Itga7, Itgb3, Itm2c, Itprid2, Jph2, Jund, Kalrn, Kank1, Kctd10, Kif1c, Krt14, Lamb1, Lamc1,
Lamc3, Lasp1, Ldha, Lgals1, Lgi2, LHFP, Lifr, Lin7c, Litaf, Lmna, Lox, Lratd1, Lrrc59, Lrrfip1, Ltbp3, Maf, Mamdc2, Map1lc3a, Map1lc3b, Map2k3, Map2k4, Map3k20, Map4, Map4k4, Mapkapk2,
Mcam, Megf6, Mgll, Mgp, Mlec, Mmd, Mmp14, Mprip, Mroh1, Mrtfa, Msln, Msn, Msrb3, Mt1, Mtdh, Mtpn, Mtss1, Mvp, Mxd4, Mxra7, Mxra8, Myadm, Mycn, Myh10, Myh9,
Myl12a, Myl6, Myo10, Myo1c, Myof, Naa50, Nek6, Nfkb2, Niban2, Nid1, Nid2, Nme2, Nsun2, Nucb1, Nucleolin, Ola1, Olfml2b, Olr1, Oplah, Osbp, Oxsr1, Palld, Pakap, Pam, Parva,
Pawr, Pcsk6, Pcyt1a, Pde4dip, Pdlim1, Pdlim5, Pdlim7, Pdpn, Pdzd2, Pea15a, Pfkl, Pfkp, Pgam1, Pgk1, Phldb2, Pip4k2b, Pkm, Plau, Plcb3, Pld3, Plec, Plet1, Plin2, Plxnb2, Plxnd1,
Pmaip1, Pnkd, Ppp2r5b, Prdx5, Prelid1, Prkg1, Prnp, Prss23, Psap, Psmd8, Ptgis, Ptprn, Ptprz1, Pygb, Rab31, Ralgds, Raph1, Rasl11b, Rbm18, Rbms2, Rcan2, Rela, Rhob, Rhoc, Rhoq,
Rhpn2, Ripor1, Rnase4, Rnf122, Rnf44, Rnh1, RP24-560O24, Rpl28, Rpl41, Rpl7a, Rpl7l1, Rplp0, Rplp1, Rplp2, Rps12, Rps12-ps3, Rps2-ps13, Rps21, Rps28, Rps5, Rps6, Rsu1, Rtn4, Ryk, S100a11,
S100a6, Samd4, Saraf, Schip1, Scn3b, Scpep1, Sdc4, Selenop, Serf2, Serinc3, Serpinb6a, Serpinb6b, Serpine1, Sertad2, Sh3bp4, Sh3d19, Sh3pxd2a, Shroom3, Sidt2, Slc12a2, Slc35f5, Slc44a2, Slc6a6, Smarca4, Smtn,
Snd1, Socs5, Spag9, Spop, Sptan1, Sptbn1, Sqstm1, Srp14, St3gal1, St3gal5, Steap4, Stk10, Stom, Sulf1, Sun2, Supt6, Synpo, Tagln, Tagln2, Tanc1, Tapbp, Tex2, Tfrc, Tgfb1i1, Tgoln1,
Thbs1, Thy1, Timp2, Tinagl1, Tln1, Tm4sf1, Tmbim1, Tmem132a, Tmem176a, Tmem176b, Tmod3, Tmsb4x, Tnc, Tnfaip1, Tnfrsf12a, Tnip1, Tnnt2, Tnpo2, Tnrc6a, Tns1, Tob1, Tpm1, Tpm2, Tpm4, Tpt1,
Trim47, Trp53inp2, Tuba1a, Tubb2a, Tubb2b, Txnip, Uba52, Ubb, Ubc, Upk1b, Vat1, Vcam1, Vcl, Vcp, Vgll3, Vim, Vmn1r-ps128, Wdr1, Ybx1, Ywhag, Ywhah, Zfp36l2, Zswim8, Zyx

Down-regulated or lower (497):
Cacna1g, Eif1, Ddr2, Chac1, Arl6ip1, Bbx, Nasp, Cul1, Ccna2, Amer1, Wdr82, Fbln2, Bmpr2, Hspd1, Papola, Dhx15, Atp5f1b, Hnrnpk, Serinc5, Npnt, Atf4, Rcc2, Serpinf1, Rbm25, Nap1l1,
9530068E07Rik, Gm10275, Chd1, Sp1, Dcn, Arhgap11a, Rps9, Gls, Tuba1b, Mcm5, Pacsin2, Mgst1, 6820431F20Rik, Pcbp2, Rps4x, Cdk1, Syne2, Tgm2, Hnrnpc, Sinhcaf, Mgat3, Slc1a3, Usp9x, Kif20a, Vdac1,
Peg10, Hipk3, Cnot1, Son, Qki, B230219D22Rik, Angptl7, Lrrn4, Mob1a, Polr2a, Vegfa, Tbl1xr1, Shmt2, Ahcy, Ddx5, Kras, Hjurp, Dek, Dnmt1, Ect2, Gnaq, Stk26, Anapc1, Hnrnpa2b1, Pcna,
Tmed2, Suz12, Picalm, Gars1, Pcsk5, Capns1, Gm8113, Slc7a1, Patl1, Taok1, Yme1l1, mt-Co3, Smarca2, Mdc1, Racgap1, Cdh11, Eif3a, Ddx39b, Srsf6, Nucks1, Pds5a, Atp13a3, Itgav, Abce1, Nedd4,
Dnaja2, Hmgb2, Pten, Pafah1b1, Ptgfrn, Lrrc58, Cyc1, Iars1, Pgap6, Cenpf, Neo1, Ptprq, Foxm1, Cdk4, Lars2, Mest, Ywhaz, Prrc2a, Trib3, Hsp90b1, Lrp2, Ube2d3, Hnrnpul2, Nop56, Zfp148,
Gm7336, Cfh, Fads6, Hmgn2, Tceal9, Afdn, Smarca5, Smc4, Mex3c, Kmt5a, Msh6, Arl4c, Npm1, Smo, Psat1, Ythdf3, Bub1b, Nop58, Uhrf2, Slc7a5, Mki67, Tnks2, Ncapg2, Srsf10, Pafah1b2,
Slc38a2, Hmgb1, Prr14l, Csnk2a1, Sars1, Tmpo, Tead1, Dcp2, Bmi1, Trpm7, Maz, Ireb2, Twsg1, Arid1a, Kcnh2, Hif1a, Cd2ap, Cdc42ep1, Aldh18a1, Hnrnpu, Gm13394, Incenp, Arf1, Sfpq, Col6a1,
Atp2b1, Ppp1r15b, Nono, Ppip5k2, H3f3a, Hsp90ab1, Rnf213, Srsf1, Cggbp1, Rc3h2, Myrf, Rad21, Rab14, Srsf7, Sox12, Tmem98, Lamp2, Nars1, Hdgf, Nckap1, Tpx2, Ptma, Atp5mc3, Eif5, Myef2,
Rrm1, Mdm4, Matr3, Ube2c, mt-Nd4, Spin1, Hycc1, Set, Skp2, Ddx17, Brd2, Pum2, Rpsa, Soat1, Nxf1, Fxr1, Slc38a1, Cbfb, Chd4, Marcks, Ivns1abp, Rere, Ppp2r5a, Top2a, Atad2,
Gja1, Rbbp7, Cct4, Arcn1, Eprs1, Col4a5, Ssb, Prkcd, Kcnab1, Eef1g, Atf2, Anp32b, Kpna1, Uba3, Wnt5a, Wdr26, Lars1, Dag1, H2az1, Zfp91, Abl1, Rbms1, Hnrnpa3, Fkbp4, Col3a1,
Podxl, Tor1aip2, Tm9sf2, Prpf40a, Grb10, Ran, Cnot6, Anln, Baz1b, Hmgb3, Atp5f1a, Cpne8, Ep300, Mad2l1, Chd3, Tns3, Huwe1, Aff4, Bmpr1a, Ppia, Suclg2, Rhou, Rpl9, Tars1, Tgfbr1,
Kpnb1, mt-Cytb, Caprin1, Prxl2a, Arhgef12, Gpm6a, Fads1, Rpl4, Hnrnph1, Plod2, Phf10, Tpr, Kifc3, Asns, Igfbp4, Pbrm1, Cldnd1, Scaf11, Atad1, Ccdc50, Ankrd11, Uhmk1, Rbm39, Slc3a2, Morf4l1,
Plxna4, Nherf1, Mapk6, Tmem123, Gpc3, Serp1, Ermp1, Tjp1, Prg4, Fbn1, Scarb2, Taf15, Ubr5, Ttc3, Fus, Hnrnpa1, Ewsr1, Ckap5, Ganab, Col6a2, Celf1, Nsd2, Polr2m, Tnfrsf1a, Ptgs1,
Rpl17, Fam120a, Psip1, Maged1, Fras1, BC005537, Scd2, Ildr2, Alg10, Gm10182, Xpo1, Eif4g2, Kpna2rt, mt-Nd2, Kif11, Stt3a, Pxdn, Alad, Plxna1, Sf3b1, Tmx3, Bicc1, Ywhaq, Tomm70a, Wnk1,
Hells, Emp1, Slf2, Cbx6, Cavin1, Eef1a1, Tnpo1, Cxcl12, Trp53inp1, Timp3, Eif4a2, Gxylt1, Cbx5, Luc7l3, Dhx9, Fhip2a, Ahr, Pck2, Hnrnpd, Gm20716, Zfp664, Mthfd2, Pank3, Cse1l, Pcm1,
mt-Co2, Bnc1, Lrp6, Sec61a1, Gm15500, Smad5, Dcbld2, Ssr3, Ctdsp2, Srsf3, Fam168b, Ankib1, H3f3b, Senp6, Ppfibp1, Alcam, Peg3, Tnrc6b, Cfl2, Pdia4, Lmnb1, Ppfibp2, Prdx1, Atp1b1, Rpl13a,
Tmem33, Srrm2, Ube2h, Bmper, Arhgap5, Adam10, Eif2s2, Smc3, Hspa9, Slc39a10, mt-Atp6, Eif4b, Hnrnpm, Kif23, Nopchap1, Pabpc1, Gas1, Bzw1, Pip4p2, Rpn2, Acin1, Pdia3, Tardbp, Gcnt1, Setd5,
Cip2a, Smc5, Stard4, Pign, Cep55, Bpnt2, Gm21092, Kbtbd2, Pmp22, Eif4a1, Ldhb, Sparc, Sumo2, Smc2, Ssrp1, Pkhd1l1, mt-Co1, Rad23b, Rps27a, Ptbp3, Topbp1, Zfp106, Calm2, Eif4g1, Tm9sf3,
Prkar1a, mt-Nd5, Cwc22, Rlim, Erbin, Rabl6, Nipbl, Gdi2, Morf4l2, Fzd4, Ppp1cc, Aars1, Krt7, Samtor, Rbbp4, Vps35, Tubb5, Dgkz, Hnrnpf, Hnrnpdl, Rif1, Gm4366, Wt1, Lbp, Meis2,
Canx, Kif20b, Rpl7, Copa, Itgb1, Serbp1, Csnk1a1, Gpt2, Dync1i2, Derl1, Nisch, Kdm2a, Mapk1, Igsf9, Serpinh1, Cyp1b1, Gm13340, Nrep, Plxnb1, Rrm2, Laptm4b, Gm5641
